LJP006 MDAMB231 24H-CHIR-99021-10
Homo sapiens, Enrichr library LINCS L1000 Chem Pert

Set type: genes differentially expressed after treatment with a drug or compound
Resource: https://clue.io/

Up-regulated or higher (33):
ABLIM1, AEBP1, BMP4, BRD2, CASP10, COL1A1, CXADR, CXCL5, CXCL8, DHRS2, EDNRB, FOLR1, GAB2, GAL, GARS1, HOMER2, IL1R2, LOC100505650, LUM, MLLT11, MMP7, MYH10, NFATC4, PSPH, RBP1,
RGS16, RNF144A, RRAGD, SOX4, SPTAN1, SYNE2, TARS1, THBS2

Down-regulated or lower (63):
- MRPS16 (mitochondrial ribosomal protein S16)
- ASPH (aspartate beta-hydroxylase)
- RASA1 (RAS p21 protein activator 1)
- BNIP3L (BCL2 interacting protein 3 like)
- SYNM (synemin)
- CAMK2N1 (calcium/calmodulin dependent protein kinase II inhibitor 1)
- LMO3 (LIM domain only 3)
- KCNMA1 (potassium calcium-activated channel subfamily M alpha 1)
- SERPINE1 (serpin family E member 1)
- MT1G (metallothionein 1G)
- IGFBP6 (insulin like growth factor binding protein 6)
- CEBPB (CCAAT enhancer binding protein beta)
- ZBTB16 (zinc finger and BTB domain containing 16)
- EIF5A (eukaryotic translation initiation factor 5A)
- CFD (complement factor D)
- SMAD3 (SMAD family member 3)
- AMIGO2 (adhesion molecule with Ig like domain 2)
- SH3BGRL (SH3 domain binding glutamate rich protein like)
- AXL (AXL receptor tyrosine kinase)
- MT1H (metallothionein 1H)
- RIN2 (Ras and Rab interactor 2)
- DKK3 (dickkopf Wnt signaling pathway inhibitor 3)
- PLPP3 (phospholipid phosphatase 3)
- EPAS1 (endothelial PAS domain protein 1)
- HMMR (hyaluronan mediated motility receptor)
- LDOC1 (LDOC1 regulator of NFKB signaling)
- CAV1 (caveolin 1)
- TFPI2 (tissue factor pathway inhibitor 2)
- TGFBR3 (transforming growth factor beta receptor 3)
- ATP1A2 (ATPase Na+/K+ transporting subunit alpha 2)
- DHRS3 (dehydrogenase/reductase 3)
- PLCB4 (phospholipase C beta 4)
- GSDME (gasdermin E)
- TGFBI (transforming growth factor beta induced)
- TSPAN31 (tetraspanin 31)
- GPX1 (glutathione peroxidase 1)
- SOX11 (SRY-box transcription factor 11)
- DKK1 (dickkopf Wnt signaling pathway inhibitor 1)
- FBN2 (fibrillin 2)
- VEGFC (vascular endothelial growth factor C)
- NPTX1 (neuronal pentraxin 1)
- NTS (neurotensin)
- FOXD1 (forkhead box D1)
- MMP1 (matrix metallopeptidase 1)
- RTN1 (reticulon 1)
- MT1F (metallothionein 1F)
- HDAC6 (histone deacetylase 6)
- NRN1 (neuritin 1)
- LPAR1 (lysophosphatidic acid receptor 1)
- APOD (apolipoprotein D)
- SPARC (secreted protein acidic and cysteine rich)
- IRS2 (insulin receptor substrate 2)
- F3 (coagulation factor III, tissue factor)
- GSN (gelsolin)
- CP (ceruloplasmin)
- EFEMP1 (EGF-like fibulin extracellular matrix protein 1)
- ZMIZ1 (zinc finger MIZ-type containing 1)
- CXCL10 (C-X-C motif chemokine ligand 10)
- ALDH1A3 (aldehyde dehydrogenase 1 family member A3)
- FZD2 (frizzled class receptor 2)
- HOXB2 (homeobox B2)
- STOM (stomatin)
- FXYD3 (FXYD domain containing ion transport regulator 3)
